BRD-A19500257_geldanamycin_HEPG2_24_h_3.33_um
Homo sapiens, Harmonizome dataset LINCS L1000 CMAP Signatures of Differentially Expressed Genes for Small Molecules

Set type: small molecule perturbation
Association: gene-small molecule associations by differential expression of gene following small molecule perturbation
Measurement: gene expression by L1000 assay

Increased expression (190):
SGK1 MARCHF8 SDCBP HSPA1A DUSP14 KRT4 ATP1B1 PCDH9 USP33 GLG1 CFLAR IDI1 PSAP WDR48 FNBP1 OSBPL2 CGA PTTG1IP CLCA4 RGCC CLDN5 BAG3 FGFR1 CLIC5 ATP2C1
ADH1B LY6D CLSTN1 TUSC3 ABCC4 CLDN8 AP1G1 BNIP3L MS4A12 GREB1 PI3 ARHGAP6 MSMB ACP3 S100A7 GPNMB BCAM MPPED2 SRSF5 SCGB1A1 RAPGEF2 NBL1 TM9SF2 CPB1 TMEM255A
SLC25A36 YBX3 PROM1 NCOA3 SDC2 P4HA2 SARAF ASMTL CYTH1 PCP4 P4HA1 C1orf115 ARL6IP1 NEFH COX4I1 ACSL1 HECA GZMK CHORDC1 LTF GOLM1 IFRD1 MYO5A IDS CPVL
XIST NCK2 RNF11 INSM1 DDHD2 RABGAP1L RARRES1 ERP44 LCN2 FBXO11 GZMA TNPO1 SF3B1 RUNX3 CD177 STOM CCDC6 UGCG RB1CC1 USP12 ZDHHC7 RGS10 PDCD4 FOXJ3 UBXN7
JAM3 UGDH PAPOLA RHOH RAB11FIP1 IL1RN MYO1D NR4A3 HSBP1 CYP4B1 VOPP1 POLR1D RNF114 H2BC8 PLEKHB2 USP7 RDH11 ECM1 TMX4 KLRB1 HLA-DQA1 GRB14 TARP HSPB1 CCL18
OGA HSD17B11 HBB YPEL5 PRNP HMGCR ACSL3 STK24 ABI1 GPR137B CCL5 PDGFC STS NAP1L1 GLUL PDIA3 BBX IL7R MAPRE2 FXR1 GABARAPL1 H1-10 SERINC5 THUMPD1 HLA-E
TGFBR2 CFTR TMCO1 GSN MMP7 ANXA11 1060P11.3 ALDH1A1 DIDO1 IST1 PNMA8A CITED2 CD59 STK17B SLC11A2 NDRG1 MPZL1 CA4 FSTL1 CAST GALNT12 IGLL1 LBH COQ8A MYO10
H2BC21 PIAS1 ECPAS MKRN1 BTN3A2 LAPTM5 TBC1D4 KLHL24 SPOCK1 GMPR TXNIP ALCAM STYK1 RYBP MLF1

Decreased expression (208):
EIF5, GART, AHR, EXT1, SRM, PRORP, THBS1, CAPRIN2, SRSF7, AFP, SMAD1, COPS7A, MRPL24, TAF10, SERPINA1, DPH2, KRT8, MEA1, ZNF593, MTCH2, KCTD12, DESI1, RXYLT1, POLR2L, HNMT,
EFS, ARHGDIA, DNPH1, COA4, GATA3, RBBP8, POP5, CHST2, CCND1, CEBPA, CXCL14, ASCC3, FAM86B1, GINS1, CDH11, POSTN, C1RL, OXLD1, DHRS2, PREB, SOX4, PTP4A1, DHFR, SLC38A2, ABCC3,
CADM1, MRPS12, VCAN, TACSTD2, UBE2A, LAMA3, RUVBL1, DIO1, DCN, MRPL57, DDX21, ACTG2, GALE, PIGF, CD44, AGT, TNC, EMG1, TMEM223, TBC1D9, TM4SF1, MRPL17, PKP2, AMDHD2, MAN1A1,
RAB29, PSMA6, PMS1, ERGIC2, LUM, UGT2B28, IPO4, RHOB, NME1, PURA, MAP1B, BAZ1A, KRCC1, MSRB1, LIF, NT5E, FOLR1, LOX, EEF1E1, IGKV4-1, HMGA2, MCM3, ESR1, RFTN1, UBE3C,
ERBB3, INHBA, MAB21L2, RNF128, MPV17, FAM216A, G0S2, F3, NEFL, ENPEP, SULF1, PNMA2, ZDHHC6, TRIP13, SLC38A1, COA3, HES1, BRCA1, MRPL12, PLAU, CDC45, PLN, JCHAIN, CLDN7, ORMDL2,
RBPMS, APEX1, WASHC4, MYC, RBKS, SLC37A4, IER3, ZWINT, TYMS, ID3, RNASEH2A, TP53I3, AOPEP, LOC100505650, FARSA, PUS7, CCN1, KRT19, PDLIM4, BHLHE41, SCRG1, COL11A1, TLCD3A, THTPA, GATM,
KRT7, ID1, TIMM9, ADIRF, CD24, TNFRSF12A, GSDME, XBP1, MGP, CP, SERPINE2, ABCA1, SCGB2A1, DUSP6, ANKRD36B, NQO1, NQO2, AMIGO2, NDUFAF3, EIF5A, IFRD2, AKAP12, PCMT1, S100A6, GTF2H1,
NAT1, SDC1, ISG15, ITGB4, PDGFRA, C3, TAGLN, SERPINE1, PLS3, SERPINB9, BTG2, PAFAH1B3, SLC16A3, PLS1, MPZL2, RAD51C, CETN3, TIMM8B, PHLDA1, S100A2, AHNAK2, NBN, PNP, PEG3, MSLN,
DUSP5, ICAM1, MZB1, ABLIM1, QTRT1, GPX1, NNMT, POLR3K
